# CRCGN011_HEPG2_24H:B10

Organism: Homo sapiens
Source: Harmonizome dataset Carcinogenome Chemical Perturbation Carcinogenicity Signatures
Set type: small molecule perturbation
Association: gene-small molecule perturbation associations by differential expression of gene following small molecule perturbation
Measurement: gene expression by L1000 assay

2,4-dichlorophenol 4.98 um perturbation at 24 h in HEPG2 (Carcinogenome)

Increased expression (37):
SQOR, KLHL21, MOK, INTS3, MYLK, ST3GAL5, MLLT11, PHKA1, STK10, GFOD1, MICALL1, SLC25A14, RXYLT1, CYCS, VGLL4, NUDT9, COL11A1, SSBP2, NUP133, SATB1, CCNF, BIRC2, SLC27A3, NOL3, PAF1,
GPATCH8, PIP4K2B, SRC, NUCB2, HOOK3, RRS1, DIPK1A, PPFIBP2, GATA2, FCN1, RNPS1, PHF21A

Decreased expression (25):
LDHD VAT1 CDC20 CASP7 AKR7A2 PPP2R5E DNTTIP2 IARS2 AKR7A3 MTFR1 GDF15 DHRS7 PKIG GNAS DCK ABCA4 CD1B SLC2A4RG CHIC2 RNF167 LINC02762 TCFL5 TES IGFBP2 THAP4
